BRD-K03287885
Homo sapiens, Harmonizome dataset LINCS L1000 CMAP Chemical Perturbation Consensus Signatures

Set type: small molecule perturbation
Association: gene-small molecule associations by differential expression of gene following small molecule perturbation
Measurement: gene expression by L1000 assay

Increased expression (219):
CHRNB1, AMOT, DDOST, DNAJC1, MSRB2, HS1BP3, TCTN2, MCAM, CORO1B, VPS11, SERPINB1, CFAP70, KLF12, LAX1, FOS, GYPC, KCNJ15, LDAF1, IL24, CLIC1, MZB1, PPP1R15A, MILR1, FAM107A, BAG1,
ERGIC3, KRT6B, FXYD6, RFC2, PBXIP1, TINAGL1, IGF2BP1, DEFA6, RALY, CORO2B, TAPBPL, MYL6B, LTB, EFEMP2, RRAS, ABHD14A, PTPRCAP, CUTA, ZNF91, GABRD, ZNF154, BARX1, SPRY2, HMGA2, IL1B,
CYBA, MEFV, TSR3, APOBEC1, BBOX1, SLCO2A1, TOR4A, RAB32, HRH2, DIO3, CNR2, EIF4EBP1, RGS5, TRIM48, IL1RAPL1, RHOB, RGS9, KLF2, HBZ, CYSLTR2, PAX8, MAFF, ITM2C, LMAN1L, GDF5,
EIF3I, NMB, LSM7, IGSF1, RTF2, JCHAIN, SOX9, ARL2, PGF, SALL1, NRXN1, PRUNE2, NAALADL1, S100A6, KIR3DL3, FOXF1, HLA-A, PDLIM4, LYZ, FBN2, FTL, TMC6, LZTFL1, STYXL1, SCN2B,
CHST11, GPR162, PDZK1IP1, KCNG1, FAM174C, MANF, APOBEC3B, PLAUR, SAT1, CD160, TLE5, BIN1, SSR2, COPS6, ZCWPW1, ING4, CPA3, LRRC17, GLP1R, IL11, LGALS1, HHEX, PDE6B, HAAO, SNRNP40,
ICAM2, MORN1, OR7C1, NDUFS7, NTS, FMO4, GAST, COX6A1, NRIP2, ZFAND3, ATF3, NR4A3, LIPF, OLFML2A, KRT16, LRRC23, FFAR3, SPINT2, BIN2, ULBP1, DCAKD, MAP4, CLCN1, KCNJ12, CX3CR1,
GRAP2, SAP18, KRT75, OXSR1, ESPN, S100A7, PTPRN2, GPR3, APBB1IP, HCN2, LINC00652, SPRR1B, KBTBD11, MYF6, VWA5A, ABHD17A, CPLX2, FCER1G, TLX1, RSL1D1, BANK1, PDE1B, FAM182A, TFPI, TMEM121,
HYDIN, RNLS, VIM, PIBF1, LASP1, ORAI3, NAGLU, PHYHIP, MAL, SLC6A13, MYOD1, DBP, QDPR, CD3D, SORD, TIMP3, NDN, SPRR1A, POU2AF1, LIPG, ZNF384, FBXO40, S100P, HTR5A, FLT1,
ACVR2B-AS1, MZT2A, FGF17, GEMIN7, VAMP8, GPR20, TG, RCBTB2, PALLD, FAIM2, EDF1, PPP1R11, LILRA4, AGAP2, ARHGEF28, MMP1, PKIG, COX7A2L, PCP4

Decreased expression (235):
TERF1, RBM25, ZNF354A, GTF2H2B, FMR1, XPO1, OTUD4, SIN3B, PGAP1, SRSF11, GTF2E1, RPL17, TYW2, ANGEL1, HACD2, PANK3, NFATC2IP, HNRNPA2B1, VCPKMT, MRFAP1L1, TRAPPC2, ZNF266, DMXL1, SAR1B, GMNN,
MAPK1IP1L, YTHDC2, API5, CETN3, MYH4, VPS4B, FARP2, KPNA2, TWIST1, MAGEA11, ANKRA2, MAP3K4, RGS17, KIF14, DCAF15, BCLAF1, WDR59, CNOT6, USP33, ZNF83, ZNF443, AGFG1, KLHL3, SMNDC1, FASTKD1,
SPAG1, PNN, BLCAP, PIKFYVE, RANBP2, STARD7, TNFRSF8, MAP3K9, ATP8B1, RBM26, PRPF40A, STAM2, ZBTB3, KLHL12, PITPNB, TMEM168, GHR, PKD2, HNRNPH1, ZNF200, RAD54B, PATJ, HSD17B1, CHTOP, KRTAP5-9,
CBX3, PPIP5K2, ZCCHC2, ENGASE, SLC25A46, ZMPSTE24, STX16, PIGN, CENPT, ZNF23, CLK2, SUN1, NUP43, AP5M1, TYK2, CLCC1, TAF4, SETD1B, DPYSL3, KLHL20, RANBP6, PPP2R1B, HPS5, SPTSSA, ARFGEF1,
RALGAPA1, CTPS1, HGD, MTMR9, AGGF1, PRR11, ZNF177, SGSM2, NSUN5P1, CCNT2, POLR2J4, TARS1, NFYB, HNRNPH3, KMT2B, REST, SEPHS2, RAD54L2, CAV2, ZNF587, SERPINA5, MED14, SERINC5, LGR4, SAP30L-AS1,
ASPHD1, ALDH5A1, HNRNPR, STAT1, MAP4K5, IMMT, ZSCAN9, MDN1, MIEF1, PEPD, NUP62, ADO, ATP5PB, ALG13, RAD21, ISOC1, DCP2, DCAF4, KLK11, TLK1, PGK1, TUG1, PPP2R5C, DPP8, ZNF614,
CAMSAP2, USP22, RASA1, TAOK1, HESX1, DMTF1, AUTS2, VPS54, IFNA2, AKAP11, TRIM33, FZD3, CACNG4, FBXW2, USP32P2, UBXN2B, PODNL1, UPF3B, MRS2, ATRX, FASTKD3, MARCHF6, EPB41L4B, PILRB, NUP42,
NEMF, ZKSCAN4, ZCCHC10, PCGF3, GOLPH3, BICD1, OSBPL8, ZNF480, ALDH7A1, PCMT1, ARFIP1, SUSD6, REC8, FBXO9, FAF2, EPB41L5, OR7A17, BZW1, HELZ, DOP1A, GOLGA8A, MTNAP1, FAM131B, TSPAN15, NUP210,
TMX1, NOAZFP, SLC30A5, OXTR, ITSN1, HOXA10, TMEM177, PRDM13, ASPM, BCOR, CASP6, LGALS14, ZSCAN31, MYCN, ATAT1, DNMT3L, REV1, SNX13, HOMER1, TFRC, ATXN3, SUPT16H, ZNF432, SPG7, HSP90B2P,
ATG4B, PSMC6, CABIN1, RDH11, CPNE3, ZNF721, MIA3, ZNF613, ZBED5, LUC7L3
